K562 PIRARUBICIN 10UM 24H
Homo sapiens, Enrichr library Sciplex Drug Perturbation Signatures 2025

Set type: genes differentially expressed after treatment with a drug or compound
Resource: https://jaspar.elixir.no/

Up-regulated or higher (497):
AAK1, AARS1, ABHD3, ACADM, ACSM3, ACTG1, ACTR2, ACVR1, ADAM10, ADAMTS6, ADARB1, ADGRE2, ADGRE5, ADNP, AFF1, AHCYL1, AHCYL2, ALDH1A2, AMMECR1, ANKIB1, ANKRD12, ANKRD33B, ANO10, ANXA2, AP2B1,
APLP2, APOC1, ARID4B, ARID5B, ARL8B, ARPC2, ASAH1, ASAP1, ASXL1, ATAD2, ATM, ATP11A, ATP11B, ATP1A4, ATP1B3, ATXN7L1, B2M, BACH2, BCL2L13, BCLAF1, BDP1, BLM, BLTP1, BLVRB, BNIP3L,
BOD1L1, BRAF, BRCA1, BRD4, BRIP1, BSG, BTBD9, BTRC, CA8, CALR, CAPZB, CAVIN1, CBFA2T2, CBFB, CBX5, CCDC14, CCDC92, CCNY, CD164, CD2AP, CDC45, CDK8, CENPP, CEP135, CEPT1,
CHCHD2, CHML, CHORDC1, CHST11, CKB, CLIC1, CLIC4, CLIP2, CLPX, CLSPN, CLTC, CMBL, CNOT4, COPA, COX5A, COX5B, CPPED1, CPQ, CR1L, CREB3L2, CREB5, CREBBP, CREM, CST3, CTSB,
CTSD, CYB5R4, CYBRD1, CYP20A1, DCP2, DDB1, DDI2, DEK, DENND4A, DENND5A, DHRS3, DIAPH3, DIDO1, DLG1, DMWD, DNA2, DNAJC1, DNM1, DNM2, DNMT3B, DOCK2, DOCK8, DTL, DYNC1I2, DYRK1A,
DYRK3, ECM1, EEF1A1, EEF2, EIF2S3, EIF3I, EIF4G3, ELAPOR2, ELOVL6, EMP3, ENO1, EPB41, ERC1, ERC2, ERMAP, ESYT1, EXO1, EXOC6, EYA3, EZH1, EZH2, FAM178B, FAM184A, FANCI, FASTKD1,
FAU, FAXDC2, FBXL20, FKBP5, FLNA, FLOT2, FOXO3, FOXP1, FRYL, FYCO1, GAD1, GALNT1, GALNT15, GALNT6, GAPDH, GATAD2B, GCC2, GCLC, GLO1, GMPR, GOLGA2, GPAA1, GPANK1, GPBP1, GYPE,
HADHA, HAT1, HBG1, HBG2, HDLBP, HECTD4, HELZ, HERC1, HIP1, HIVEP1, HLA-E, HMBS, HMGA1, HS2ST1, IGSF1, IL1R1, IL6ST, IP6K1, IQGAP1, IQGAP2, ITPR1, JARID2, KAT6B, KEL, KIAA0232,
KLHL22, KLHL23, KNTC1, KRT8, KSR1, LAPTM4B, LDHA, LEPROT, LGR4, LIMS1, LNPK, LOC112694756, LTBP1, MACC1, MANBA, MAP3K2, MARCKSL1, MASTL, MAVS, MBD4, MBNL2, MBOAT1, MBOAT7, MCM4, MCU,
MDK, MED15, METTL15, MFGE8, MGAT5, MIB1, MICAL2, MICU1, MIMS2, MITF, MKLN1, MLEC, MMP12, MOB1B, MPC2, MRPL13, MYBL2, MYH10, MYL6, MYLIP, MYO3B, N4BP2L2, NAP1L1, NCOA1, NCOA2,
NCOA3, NDUFS1, NEBL, NEDD4L, NEK7, NEMP1, NFYC, NIBAN1, NKTR, NOSTRIN, NPL, NUP62, OGDH, ORAI2, OSBPL6, OSBPL9, P2RX1, PA2G4, PABPC1, PACS1, PCSK6, PDCD6IP, PDE3B, PDSS2, PEAK1,
PFN1, PGRMC2, PHACTR1, PHF12, PHGDH, PI4KA, PIGL, PITPNM2, PKM, PLD3, PLEKHA2, POLA2, POLE, POLK, POLR2A, POLR2L, POT1, POTEF, PPIG, PPM1E, PPM1G, PPP1R12A, PPP3CB, PRDX1, PRKCSH,
PRKN, PROC, PRP4K, PRPSAP1, PRRC2B, PSMB2, PTH2R, PTPRJ, QPRT, R3HDM2, RAB3B, RAB8B, RABEP2, RAD21, RAD51B, RAPGEF2, RASA2, RBBP6, RBM10, RBM33, RDX, RELN, REPS1, RERG, REV3L,
RFWD3, RFX2, RHAG, RHCE, RIPOR3, RNF10, RNF168, RNF215, RO60, ROCK2, RPL11, RPL13A, RPL14, RPL15, RPL18, RPL27A, RPL32, RPL37, RPL37A, RPL5, RPL8, RPLP0, RPLP1, RPLP2, RPS11,
RPS12, RPS14, RPS18, RPS24, RPS27, RPS3, RPS4X, RPS5, RPS6, RPS6KC1, RPS8, RPSA, RSF1, RSRP1, RTN3, RTN4, RUNX1, RYBP, S100PBP, SACK1A, SAFB, SAMD8, SAMSN1, SCAP, SDCCAG8,
SEL1L3, SESN3, SET, SFTPA2, SHLD1, SIK3, SLC13A3, SLC16A1, SLC22A23, SLC25A21, SLC25A37, SLC3A2, SLC9A8, SMARCC1, SMC4, SMURF2, SNRPD3, SOAT1, SORBS1, SOS2, SPATS2, SPC24, SPC25, SPOPL, SPPL2A,
SPPL3, SPTB, SPTBN1, SQSTM1, SRBD1, SRGN, SRPK2, SRSF11, SS18L2, SSH2, ST3GAL2, ST3GAL3, STIM2, STMN1, STRN, STRN3, STX3, STX6, SZT2, TAB3, TANK, TAOK3, TAPBP, TAX1BP1, TBC1D5,
TEAD1, TEX15, TFPI, TFR2, TK1, TLN1, TM9SF3, TMBIM6, TMEM164, TMEM245, TMOD3, TMSB10, TNFAIP8, TNFRSF1B, TNKS, TNRC6B, TNRC6C, TOP1, TOP2A, TOR1AIP2, TPI1, TPM3, TPR, TRAK1, TRIM24,
TRIM28, TRIM56, TRIP12, TSPAN5, TTC28, TTF1, TTL, TUBA1B, TUBB, TXN2, TXNDC12, TXNIP, UBA52, UBC, UBE2D2, UBE2D3, UBE2H, UBE4A, UBN2, UBR4, UBTF, UBXN2A, VCL, VIM, VPS72,
WDFY2, WDFY3, WDHD1, WDR27, WNK1, WWP2, XRCC2, YES1, ZC3HAV1, ZCCHC14, ZDHHC14, ZFAND3, ZKSCAN1, ZNF106, ZNF146, ZNF292, ZNF431, ZNF638, ZNF644, ZNF678, ZSCAN5A, ZWILCH

Down-regulated or lower (500):
PRPF40A, HNRNPK, SEMA4B, TMEM181, PKP4, HSP90AB1, PDIA4, SCN9A, MBD5, PDIA3, URB1, CAPRIN1, PHTF2, CREB1, GNB1L, FAM216A, UBAC2, MARCHF3, FAM13B, CCDC91, SGMS1, KMT2A, SRRM1, PLEKHA5, NMT1,
FRRS1, ITFG1, ARHGAP21, IARS1, MAP2K1, ZMYM4, YTHDC2, CHCHD3, SEC24A, CALN1, PIBF1, AK1, COP1, RRP15, FLVCR1, RRP1B, UVRAG, SLA2, UBE2B, DOK7, UBAP2, TMEM135, CUL4A, RPS6KB1, RPL22,
TGFB1, LBR, MICAL3, CNKSR3, ACTN1, SATB2, EIF2B3, TTC7B, PPP2R5C, PPRC1, FCHO2, ZFYVE28, HECTD1, POLR3A, LDLR, SRPK1, TFDP1, CENPE, TBL1X, TCF25, COA7, PKIB, CAPN15, PDE4A, GRB10,
GNPDA1, DIP2A, SRMS, AXIN1, PFKFB4, MAP3K4, EPRS1, ZNF800, FAM168B, KCNQ5, RANBP9, DGCR8, USP32, CCT4, NAA25, FBXO17, GNB1, CARD11, CUX1, SYTL2, MBOAT2, YARS1, CDKAL1, CUL3, PUM3,
NFIA, CKAP5, PNPT1, MINDY3, ZNF496, SLC7A6, USP3, STXBP5, RYR1, NPTN, NCAM2, USP45, PIF1, RBM6, MYB, SETD5, ACTN4, PTGES3, ANKRD17, SERBP1, TRNT1, ARHGEF2, CDCA2, MSI2, ST6GAL1,
TAF2, LSG1, WWOX, NUMB, RABL6, ESYT2, RAD23A, MCPH1, MAP3K5, ATXN2, DDX10, SMIM44, LETM1, BCR, MED4, SRRM2, TAF4B, MPHOSPH9, RFX7, NOP58, PRKDC, IREB2, DEAF1, FGF13, TIAM2,
SETDB1, TASOR2, PRKCA, HNRNPF, STAU1, GEMIN5, USP15, PDIA5, OXR1, VAPA, PTBP2, LCLAT1, GOLGA4, MPZL1, INPP5B, SENP6, UBR3, MSMO1, RBMX, EP400, TCOF1, IKZF1, ABCF1, SCAF4, TCF3,
HACD3, PCDHB16, NFATC2IP, ZER1, RHOBTB3, GYS1, PPP6R2, HEATR1, ADGRB3, SFSWAP, SUGP2, PDS5B, RANBP2, DYNC2I1, SMYD3, SDHB, CEP170, TSC22D2, AGPAT3, R3HDM1, SLC44A5, ASPM, NUP93, DLGAP3, EVI5,
MCAM, WDPCP, FDPS, MACF1, ZEB2, MTDH, SINHCAF, SLC25A33, VKORC1L1, CCNF, GABRG3, EIF3A, EXOC4, PLCB1, UTP20, ACBD6, COMMD10, FBXL17, ARTN, HAUS6, SLC35F2, KLHDC10, SPIDR, SLC25A42, HPCAL1,
LRRC8B, SBNO1, ABCC4, RNF157, ESR1, H2AC6, EPS15, BRWD1, THOC2, UBE2G2, DDOST, PSMA5, MSN, SAMD4A, STAT5A, INTS10, RCL1, PHKB, PSMD14, ASPH, MED13L, LRP8, RNF216, MAPK1, ARHGAP24,
PTPRC, ATP6V0A1, PCDH9, BCOR, VWA8, PHF14, PPIL2, PSMA1, FXN, TAF1, GOLM2, GDA, FBXO11, TBL1XR1, TET3, MEIOB, PSME4, PICALM, GMDS, MYCBP2, BCL2L1, ATAD3A, WTAP, PRRC2C, MYO19,
TSPAN14, FANCA, DHCR7, KIF13A, NDUFAF2, UBR5, POLR1A, FTO, UBE4B, GBE1, ABCC1, QPCTL, LARS2, AGO3, KAZN, DHX15, PARK7, MTCL2, BUB1, KMT2C, FLT1, SEMA3A, ACACA, HUWE1, FOXK2,
ELOVL5, CRADD, LRRFIP1, BUB1B, SMARCA4, RARS1, CEP350, SUZ12, CAP1, GALNT10, HMMR, BCKDHB, FHIT, DCAF10, NRF1, CTBP2, MARK3, PUS7, ZFPM1, TIMM17A, STK38, BCAT1, TJP1, PLIN4, UBE2E3,
MTCH2, NUP98, LYRM4, AFDN, RORA, CENPF, SH2B3, AGO1, KIAA0586, DSCAM, TPX2, ADGRV1, PMEPA1, ANK3, MTHFD1L, ADCY7, HSP90B1, ARL15, RABGAP1L, SETD2, LIMA1, KATNIP, UBE2M, SREBF2, SLC6A6,
GSK3B, KCNK1, FAF1, IGF1R, SND1, TRAP1, PUM2, STK24, MIPOL1, TCF12, ACSL3, AQR, CDC73, CTCFL, KDM4B, ZNF175, MDN1, SON, RUSC2, CRK, SLC27A4, SLC25A12, DHX9, ADAMTS3, PPP6R3,
ABCA3, BRI3BP, SOS1, HDAC8, FAM13A, PARVB, ZMYND8, POU2F1, TXNL4A, AFG2A, LRBA, RHOT1, UBE3A, SLC37A3, NUP210, TENM1, RREB1, CRPPA, NPM1, FBXL13, SASH1, IDE, STAT5B, NOL10, DOCK11,
BIRC6, ZFPM2, NEU3, DENND1A, H2AZ2, TMED3, PDXDC1, SFPQ, AP3B1, SQLE, DFFA, PIKFYVE, WASF2, LYN, ANGPT1, ABCA7, HSPA9, HSP90AA1, SLC27A5, GPC5, RUVBL2, MAN1A2, NT5C3A, KIAA1958, ANP32B,
NFE2L2, ZBTB20, CCSER1, ANKRD11, DDHD1, CBFA2T3, MBNL1, GSE1, VPS13A, AIG1, DNAJC11, ARRB1, NGLY1, HP1BP3, STRIP2, ITCH, GTF2I, SCD, HDAC7, NMU, CMSS1, ANK1, ITPRID2, SLC39A11, FUT8,
CLN6, KIF14, TENT4A, SCAF1, VTI1A, GCLM, PIK3CB, FNDC3B, IMMP2L, DMD, CYRIB, TET1, NIPBL, SPIRE1, HSPD1, SEC13, PTGES2, TSEN2, GART, ASCC1, TRRAP, USP34, AGAP1, SCFD2, IGF2BP3,
CAB39, SUSD1, TPST2, CAMKMT, CTSC, KCTD3, TUBD1, NSUN2, NR6A1, ZNF207, XPO7, TCEA1, EIF4G1, XPO6, RAI1, CPED1, HNRNPM, TBCA, SLC7A11, GNAQ, PPM1F, TNPO2, SLC2A3, ARID2, XPO5
